Organism: Homo sapiens
Source: Harmonizome dataset CMAP Signatures of Differentially Expressed Genes for Small Molecules
Set type: small molecule perturbation
Association: gene-small molecule associations by differential expression of gene following small molecule perturbation
Measurement: gene expression by microarray

Increased expression (100):
- WNK1 (WNK lysine deficient protein kinase 1)
- DYNC1LI2 (dynein cytoplasmic 1 light intermediate chain 2)
- RNFT1 (ring finger protein, transmembrane 1)
- E2F8 (E2F transcription factor 8)
- ZNF394 (zinc finger protein 394)
- DNPH1 (2'-deoxynucleoside 5'-phosphate N-hydrolase 1)
- SRSF7 (serine and arginine rich splicing factor 7)
- GAMT (guanidinoacetate N-methyltransferase)
- BLZF1 (basic leucine zipper nuclear factor 1)
- SMAD6 (SMAD family member 6)
- MTCL2 (microtubule crosslinking factor 2)
- POM121L2 (POM121 transmembrane nucleoporin like 2)
- KLF3 (KLF transcription factor 3)
- APPBP2 (amyloid beta precursor protein binding protein 2)
- GULP1 (GULP PTB domain containing engulfment adaptor 1)
- CBX8 (chromobox 8)
- CRY2 (cryptochrome circadian regulator 2)
- UBA6 (ubiquitin like modifier activating enzyme 6)
- NCKIPSD (NCK interacting protein with SH3 domain)
- XRCC2 (X-ray repair cross complementing 2)
- AHNAK2 (AHNAK nucleoprotein 2)
- HSF1 (heat shock transcription factor 1)
- IFT54 (intraflagellar transport 54)
- CBFA2T2 (CBFA2/RUNX1 partner transcriptional co-repressor 2)
- NPTX1 (neuronal pentraxin 1)
- PTHLH (parathyroid hormone like hormone)
- DUSP4 (dual specificity phosphatase 4)
- TRIM23 (tripartite motif containing 23)
- UBOX5 (U-box domain containing 5)
- EPHA3 (EPH receptor A3)
- CEP164 (centrosomal protein 164)
- BUB1 (BUB1 mitotic checkpoint serine/threonine kinase)
- PSG9 (pregnancy specific beta-1-glycoprotein 9)
- RAB6B (RAB6B, member RAS oncogene family)
- CDC25C (cell division cycle 25C)
- CA4 (carbonic anhydrase 4)
- BRIX1 (biogenesis of ribosomes BRX1)
- MGAT2 (alpha-1,6-mannosyl-glycoprotein 2-beta-N-acetylglucosaminyltransferase)
- HBS1L (HBS1 like translational GTPase)
- YIF1B (Yip1 interacting factor homolog B, membrane trafficking protein)
- DNAL4 (dynein axonemal light chain 4)
- S100A8 (S100 calcium binding protein A8)
- RWDD3 (RWD domain containing 3)
- PIK3R5 (phosphoinositide-3-kinase regulatory subunit 5)
- LENEP (lens epithelial protein)
- TRIM36 (tripartite motif containing 36)
- GABRA2 (gamma-aminobutyric acid type A receptor subunit alpha2)
- BCAT1 (branched chain amino acid transaminase 1)
- VAMP4 (vesicle associated membrane protein 4)
- TIMM50 (translocase of inner mitochondrial membrane 50)
- GNG13 (G protein subunit gamma 13)
- NHLRC2 (NHL repeat containing 2)
- TRMT11 (tRNA methyltransferase 11)
- HOXA4 (homeobox A4)
- ACADS (acyl-CoA dehydrogenase short chain)
- WDR76 (WD repeat domain 76)
- PSMB2 (proteasome 20S subunit beta 2)
- COMMD10 (COMM domain containing 10)
- QKI (QKI, KH domain containing RNA binding)
- GPATCH2L (G-patch domain containing 2 like)
- AAK1 (AP2 associated kinase 1)
- DNAJB5 (DnaJ heat shock protein family (Hsp40) member B5)
- PAX9 (paired box 9)
- ZNF37BP (zinc finger protein 37B, pseudogene)
- FAS (Fas cell surface death receptor)
- AP4S1 (adaptor related protein complex 4 subunit sigma 1)
- GPM6B (glycoprotein M6B)
- PEX1 (peroxisomal biogenesis factor 1)
- SLC35A5 (solute carrier family 35 member A5)
- CCNG2 (cyclin G2)
- CAPN10 (calpain 10)
- ZNF652 (zinc finger protein 652)
- MTM1 (myotubularin 1)
- STXBP3 (syntaxin binding protein 3)
- GABRB2 (gamma-aminobutyric acid type A receptor subunit beta2)
- MED4 (mediator complex subunit 4)
- WIPF1 (WAS/WASL interacting protein family member 1)
- NFRKB (nuclear factor related to kappaB binding protein)
- FASTKD4 (FASTK mitochondrial RNA regulator 4)
- SIRT5 (sirtuin 5)
- ATPAF2 (ATP synthase mitochondrial F1 complex assembly factor 2)
- PCDHB13 (protocadherin beta 13)
- FRMD4A (FERM domain containing 4A)
- RHOBTB2 (Rho related BTB domain containing 2)
- SOS2 (SOS Ras/Rho guanine nucleotide exchange factor 2)
- MDM2 (MDM2 proto-oncogene)
- RIMS2 (regulating synaptic membrane exocytosis 2)
- MFAP3L (microfibril associated protein 3 like)
- TM2D1 (TM2 domain containing 1)
- H1-4 (H1.4 linker histone, cluster member)
- CD34 (CD34 molecule)
- ARL2BP (ARF like GTPase 2 binding protein)
- ATXN2L (ataxin 2 like)
- GUSBP3 (GUSB pseudogene 3)
- SERPINE2 (serpin family E member 2)
- CMKLR2 (chemerin chemokine-like receptor 2)
- RBMS2 (RNA binding motif single stranded interacting protein 2)
- BTF3P11 (basic transcription factor 3 pseudogene 11)
- LGR4 (leucine rich repeat containing G protein-coupled receptor 4)
- EAF2 (ELL associated factor 2)

Decreased expression (99):
- HMOX1 (heme oxygenase 1)
- SLC67A1-AS (SLC67A1 antisense RNA)
- AOC2 (amine oxidase copper containing 2)
- STRA6 (signaling receptor and transporter of retinol STRA6)
- ARR3 (arrestin 3)
- CPED1 (cadherin like and PC-esterase domain containing 1)
- JHY (junctional cadherin complex regulator)
- FLJ21369
- ZBTB44 (zinc finger and BTB domain containing 44)
- FKBP5 (FKBP prolyl isomerase 5)
- IRF6 (interferon regulatory factor 6)
- ALG12 (ALG12 alpha-1,6-mannosyltransferase)
- CENPO (centromere protein O)
- PADI1 (peptidyl arginine deiminase 1)
- SNAPC2 (small nuclear RNA activating complex polypeptide 2)
- DHX35 (DEAH-box helicase 35)
- ELOA2 (elongin A2)
- SREK1IP1 (SREK1 interacting protein 1)
- EXO5 (exonuclease 5)
- ARRB1 (arrestin beta 1)
- PRF1 (perforin 1)
- ZNF34 (zinc finger protein 34)
- PRR4 (proline rich 4)
- KCNN2 (potassium calcium-activated channel subfamily N member 2)
- RGL1 (ral guanine nucleotide dissociation stimulator like 1)
- ZNF510 (zinc finger protein 510)
- INCENP (inner centromere protein)
- UPK2 (uroplakin 2)
- ANKZF1 (ankyrin repeat and zinc finger peptidyl tRNA hydrolase 1)
- C1orf21 (chromosome 1 open reading frame 21)
- HYAL3 (hyaluronidase 3)
- TMEM45A (transmembrane protein 45A)
- EHMT1 (euchromatic histone lysine methyltransferase 1)
- TFF2 (trefoil factor 2)
- RPL10L (ribosomal protein L10 like)
- APLP1 (amyloid beta precursor like protein 1)
- ERMAP (erythroblast membrane associated protein (Scianna blood group))
- ENTREP1 (endosomal transmembrane epsin interactor 1)
- CAMK1 (calcium/calmodulin dependent protein kinase I)
- GEMIN8 (gem nuclear organelle associated protein 8)
- LOXL3 (lysyl oxidase like 3)
- TCP10L3 (t-complex 10 like 3 (pseudogene))
- IPO8 (importin 8)
- CRLF1 (cytokine receptor like factor 1)
- KCTD20 (potassium channel tetramerization domain containing 20)
- FAM222B (family with sequence similarity 222 member B)
- CACNA2D2 (calcium voltage-gated channel auxiliary subunit alpha2delta 2)
- SAMD9 (sterile alpha motif domain containing 9)
- SMR3A (submaxillary gland androgen regulated protein 3A)
- ALPK1 (alpha kinase 1)
- HSD17B14 (hydroxysteroid 17-beta dehydrogenase 14)
- FGD1 (FYVE, RhoGEF and PH domain containing 1)
- DEAF1 (DEAF1 transcription factor)
- PIM2 (Pim-2 proto-oncogene, serine/threonine kinase)
- EEF2KMT (eukaryotic elongation factor 2 lysine methyltransferase)
- HYI (hydroxypyruvate isomerase (putative))
- LTC4S (leukotriene C4 synthase)
- ERCC2 (ERCC excision repair 2, TFIIH core complex helicase subunit)
- HDAC7 (histone deacetylase 7)
- INPP5J (inositol polyphosphate-5-phosphatase J)
- MYO1F (myosin IF)
- KMT5A (lysine methyltransferase 5A)
- TSPYL2 (TSPY like 2)
- ZBTB22 (zinc finger and BTB domain containing 22)
- FAM131A (family with sequence similarity 131 member A)
- CORO7 (coronin 7)
- PREX2 (phosphatidylinositol-3,4,5-trisphosphate dependent Rac exchange factor 2)
- KCTD17 (potassium channel tetramerization domain containing 17)
- PTPN14 (protein tyrosine phosphatase non-receptor type 14)
- PIGQ (phosphatidylinositol glycan anchor biosynthesis class Q)
- HLA-J (major histocompatibility complex, class I, J (pseudogene))
- HDAC11 (histone deacetylase 11)
- KRI1 (KRI1 homolog)
- MRM1 (mitochondrial rRNA methyltransferase 1)
- SMG9 (SMG9 nonsense mediated mRNA decay factor)
- H4C4 (H4 clustered histone 4)
- FAM169A (family with sequence similarity 169 member A)
- MTNAP1 (mitochondrial nucleoid associated protein 1)
- GRTP1 (growth hormone regulated TBC protein 1)
- ZNF253 (zinc finger protein 253)
- ZNF205 (zinc finger protein 205)
- RNF19A (ring finger protein 19A, RBR E3 ubiquitin protein ligase)
- MTSS2 (MTSS I-BAR domain containing 2)
- WDR25 (WD repeat domain 25)
- RNF126P1 (ring finger protein 126 pseudogene 1)
- PTCD2 (pentatricopeptide repeat domain 2)
- KLF13 (KLF transcription factor 13)
- CCDC186 (coiled-coil domain containing 186)
- ADGRE5 (adhesion G protein-coupled receptor E5)
- IGSF1 (immunoglobulin superfamily member 1)
- IL2 (interleukin 2)
- ZNF574 (zinc finger protein 574)
- RAB11FIP5 (RAB11 family interacting protein 5)
- ACP3 (acid phosphatase 3)
- UPP1 (uridine phosphorylase 1)
- VASH2 (vasohibin 2)
- LAX1 (lymphocyte transmembrane adaptor 1)
- ASIC1 (acid sensing ion channel subunit 1)
- HIVEP3 (HIVEP zinc finger 3)

Gene list: iodixanol-4848
